Organism: Homo sapiens
Source: Harmonizome dataset Tahoe Therapeutics Tahoe 100M Perturbation Atlas
Set type: drug perturbation
Association: gene-drug perturbation associations by differential expression of gene following drug perturbation
Measurement: gene expression by RNA-seq

Increased expression (100):
- PTMA (prothymosin alpha)
- HSP90B1 (heat shock protein 90 beta family member 1)
- HSP90AB1 (heat shock protein 90 alpha family class B member 1)
- HSP90AA1 (heat shock protein 90 alpha family class A member 1)
- NPM1 (nucleophosmin 1)
- GBE1 (1,4-alpha-glucan branching enzyme 1)
- FMNL2 (formin like 2)
- OGA (O-GlcNAcase)
- DST (dystonin)
- SET (SET nuclear proto-oncogene)
- LUC7L3 (LUC7 like 3 pre-mRNA splicing factor)
- CAPRIN2 (caprin family member 2)
- PRRC2C (proline rich coiled-coil 2C)
- DNAJC5 (DnaJ heat shock protein family (Hsp40) member C5)
- GPRC5A (G protein-coupled receptor class C group 5 member A)
- GARS1 (glycyl-tRNA synthetase 1)
- BNIP3L (BCL2 interacting protein 3 like)
- MATR3 (matrin 3)
- ENO1 (enolase 1)
- KTN1 (kinectin 1)
- RPS6 (ribosomal protein S6)
- MLLT10 (MLLT10 histone lysine methyltransferase DOT1L cofactor)
- UACA (uveal autoantigen with coiled-coil domains and ankyrin repeats)
- YWHAE (tyrosine 3-monooxygenase/tryptophan 5-monooxygenase activation protein epsilon)
- GOLGA4 (golgin A4)
- ERRFI1 (ERBB receptor feedback inhibitor 1)
- PIAS2 (protein inhibitor of activated STAT 2)
- HSPA9 (heat shock protein family A (Hsp70) member 9)
- PRELID2 (PRELI domain containing 2)
- RPS12 (ribosomal protein S12)
- ESYT2 (extended synaptotagmin 2)
- MYOF (myoferlin)
- SRSF11 (serine and arginine rich splicing factor 11)
- P4HA1 (prolyl 4-hydroxylase subunit alpha 1)
- TOP2A (DNA topoisomerase II alpha)
- PNISR (PNN interacting serine and arginine rich protein)
- NUCKS1 (nuclear casein kinase and cyclin dependent kinase substrate 1)
- KMT2E (lysine methyltransferase 2E (inactive))
- TPR (translocated promoter region, nuclear basket protein)
- TPM3 (tropomyosin 3)
- HSPD1 (heat shock protein family D (Hsp60) member 1)
- CDK19 (cyclin dependent kinase 19)
- CENPF (centromere protein F)
- PDIA6 (protein disulfide isomerase family A member 6)
- RNF145 (ring finger protein 145)
- RAI1 (retinoic acid induced 1)
- EIF3A (eukaryotic translation initiation factor 3 subunit A)
- YWHAG (tyrosine 3-monooxygenase/tryptophan 5-monooxygenase activation protein gamma)
- INSIG2 (insulin induced gene 2)
- NUP58 (nucleoporin 58)
- RPS3 (ribosomal protein S3)
- RPL26 (ribosomal protein L26)
- KCNMA1 (potassium calcium-activated channel subfamily M alpha 1)
- ZFP36L1 (ZFP36 like 1 zinc finger CCCH-type)
- SETD5 (SET domain containing 5)
- TXNIP (thioredoxin interacting protein)
- PCBP2 (poly(rC) binding protein 2)
- PABPC1 (poly(A) binding protein cytoplasmic 1)
- RBM25 (RNA binding motif protein 25)
- HNRNPU (heterogeneous nuclear ribonucleoprotein U)
- KDM2A (lysine demethylase 2A)
- FNIP1 (folliculin interacting protein 1)
- YEATS2 (YEATS domain containing 2)
- SPIRE1 (spire type actin nucleation factor 1)
- HIVEP3 (HIVEP zinc finger 3)
- ZNF292 (zinc finger protein 292)
- OGT (O-linked N-acetylglucosamine (GlcNAc) transferase)
- DOCK11 (dedicator of cytokinesis 11)
- GIGYF2 (GRB10 interacting GYF protein 2)
- USP34 (ubiquitin specific peptidase 34)
- SEPTIN7 (septin 7)
- THOC2 (THO complex subunit 2)
- SREK1 (splicing regulatory glutamic acid and lysine rich protein 1)
- POFUT4 (protein O-fucosyltransferase 4)
- TAF15 (TATA-box binding protein associated factor 15)
- DDIT4 (DNA damage inducible transcript 4)
- HNRNPA1 (heterogeneous nuclear ribonucleoprotein A1)
- SMG1 (SMG1 nonsense mediated mRNA decay associated PI3K related kinase)
- ANKRD36 (ankyrin repeat domain 36)
- RPL11 (ribosomal protein L11)
- PAFAH1B1 (platelet activating factor acetylhydrolase 1b regulatory subunit 1)
- RPL3 (ribosomal protein L3)
- RPL7A (ribosomal protein L7a)
- NAP1L1 (nucleosome assembly protein 1 like 1)
- RBM26 (RNA binding motif protein 26)
- XPO1 (exportin 1)
- BCLAF1 (BCL2 associated transcription factor 1)
- RAD51B (RAD51 paralog B)
- PIK3C2A (phosphatidylinositol-4-phosphate 3-kinase catalytic subunit type 2 alpha)
- TTC3 (tetratricopeptide repeat domain 3)
- RERE (arginine-glutamic acid dipeptide repeats)
- UBA6 (ubiquitin like modifier activating enzyme 6)
- CKAP5 (cytoskeleton associated protein 5)
- BRWD1 (bromodomain and WD repeat domain containing 1)
- AKAP9 (A-kinase anchoring protein 9)
- EFNA5 (ephrin A5)
- B2M (beta-2-microglobulin)
- PDIA3 (protein disulfide isomerase family A member 3)
- CAMTA1 (calmodulin binding transcription activator 1)
- CCNL1 (cyclin L1)

Decreased expression (100):
GAPDH, TXNRD1, LOC112694756, TM4SF1, TMSB10, HSPA5, ACTG1, EGR1, SCD, EMP1, SMURF2, TFPI, ASAP1, CD44, AHNAK, KPNA4, TP63, PSD3, RAB7A, HMGA1, RIGI, ZBTB38, WARS1, OSMR, SEMA3A,
RPL35A, SRGAP1, RTN4, MT2A, HDLBP, WWTR1, RGS4, SOD2, FTH1, GNB1, SERPINB9, GCLM, PHLDA1, TRIP12, YBX3, SPRED2, FTL, POLR2A, TNFRSF10B, ZNFX1, HIF1A, MYC, ITGB1, FUS, APP,
PRRC2B, ARF1, TAPBP, RABGEF1, TSC22D2, JUN, NT5E, ERCC1, ANXA2, CUL1, FBXO11, COTL1, PLSCR1, AFF4, TNFRSF10D, CAPN2, SERPINE1, RHEB, NPAS2, CMIP, PPP2CA, DNTTIP1, PAIP2, ACTN4, ZNF267,
RPS24, SGMS2, MCTP1, NFE2L2, NFAT5, PARP14, CRK, RPLP0, CDK12, CKS2, RPS4X, SLC20A1, ARL6IP1, ZNF217, GCNT2, AGPAT3, HELZ2, ARHGAP5, SLC7A1, ARL5B, H1-0, RPS6KA3, ACTN1, RAB27B, GPAT3

Gene list: Glasdegib_MIA PaCa-2
Glasdegib perturbation in MIA PaCa-2 cell line (Tahoe Therapeutics)
